Set: A-23187
Species: Homo sapiens
Database: Enrichr library LINCS L1000 Chem Pert Consensus Sigs
Set type: genes differentially expressed after treatment with a drug or compound
Resource: https://maayanlab.cloud/sigcom-lincs/#/Download

Up-regulated or higher (238):
EFHC2, SEC61B, CRELD2, USO1, DNAJC3, DLK1, XBP1, EGFL6, FNDC3A, SEC31A, DDIT4, GRIA2, KRT6A, NCK1, COQ10B, CEBPG, RIPK2, DERL2, MAFF, HBEGF, ARHGEF2, LRRC59, NUPR1, PDIA3, TVP23B,
SQLE, RGCC, MAGED1, COPA, ZBTB5, DYRK3, ODR4, PLTP, IDI1, HYOU1, ZNF189, PYCR1, TPSAB1, HERPUD1, MSLN, SCGB2A1, RIT1, P4HA2, TUFT1, CYTIP, ST7, TMEM41B, ODC1, ANKRD12, RABAC1,
NUCB2, SLC35B1, BET1, NTRK2, COL5A2, HMGCR, DAD1, COPG1, PTGS2, SERPINH1, AIM2, HLA-DQA1, KCTD5, CREB3L2, LDLR, BHLHE40, SHMT2, CXCL8, SPART, EIF1, PSAT1, SGK1, PELI1, CCPG1, DNAJB9,
TSPYL2, SLC3A2, MZB1, CHAC1, RSL24D1, DDIT3, PIGA, EIF2AK3, TENT5C, SEL1L, HMOX1, SRPRA, AGR2, HSPA13, ARF4, SLC39A8, GOLT1B, SLC7A1, SRPRB, STC2, ALDH18A1, ISG20, SERP1, PDIA6, SSR2,
ARMCX3, DHDDS, SEC61G, SHC1, LMO4, FICD, ASNS, FKBP11, TFG, TCEAL9, EDEM1, CHIC2, TXNDC15, SLC33A1, NANS, MAGT1, SCGB1D2, PPIB, SLC7A11, VIM, INHBA, KRT6B, PNP, PTX3, MAP1LC3B,
FASTKD5, FOSL1, TPSB2, TMEM39A, MYDGF, SSR3, GALNT3, GORASP2, CDK2AP2, PRAME, MIS12, COPB1, FNDC3B, HSPA5, EIF4EBP1, TMF1, PLAUR, CBLB, EMP1, LHFPL2, UFM1, TNFAIP6, CD163, DSG3, TPBG,
CCL18, SERPINB2, MYC, BTG3, CLCA4, OSER1, HMGCS1, SLC31A1, PGM3, CD55, FOSB, ESR1, HSPA6, ANXA1, CYP51A1, SPCS3, SCGB2A2, MANF, MSMO1, TMED5, SEC24D, SUCO, EIF5, JCHAIN, MMP1,
ATP2B1, CTH, SDF2L1, TES, ZNF274, DHCR7, TRIB3, SSR1, SSR4, BAG3, POU2AF1, TMEM243, FKBP14, SEC24A, LARP6, IFRD1, ARCN1, IFT20, MTHFD2, SLC1A4, HBD, MCL1, SEC61A1, SEC63, HSP90B1,
TSC22D3, NR4A2, TBL2, PDIA5, ALG5, HSD17B12, HPSE, REEP5, TFPI2, HK2, NFIL3, ERP44, DERL1, ATF3, SEC13, DUSP5, GFPT1, UAP1, VEGFA, NDEL1, PRDX4, STT3A, PPP1R15A, XPOT, TMEM45A,
GOLGB1, PDIA4, WIPI1, UCHL1, SFTPA2, NSDHL, MED8, DRC9, PELO, RRP12, KDELR3, DNAJC10, TNFRSF17

Down-regulated or lower (249):
GSTA1, HADH, ECHS1, BAHCC1, GALNT11, MTHFD1, TACC3, RALBP1, APOH, FSTL1, SMARCD2, IDH2, MAP4K4, IRS1, DES, COL18A1, MMD, BHMT, SORL1, RHOBTB3, FXYD2, RAP1GAP, CDKN3, RBP1, MYH11,
RNF128, MVP, HMGCS2, AOX1, BCL7A, RPS6KA1, MCM6, SPOCK1, NME3, MCM3, DDB2, F12, TAGLN, CAP2, QDPR, ACTG2, FGFR3, ACTN4, STMN1, NR2F6, CAV1, PODXL, TNNT1, CAMK2N1, LBR,
ETNK2, LRP4, BDH2, PXDN, CENPF, RARRES2, PTTG1, IMPA2, TMSB15A, PYCARD, BST2, TAX1BP3, ABCC3, MYLK, FLNA, EPHX2, FERMT1, CHRDL1, TBC1D4, SMAD6, CENPE, BUB1, SPATA20, TGFBR2, ELOVL2,
IFITM1, ENPP2, C7, APOC2, MXRA7, COQ8A, MME, CFI, FXYD1, CYFIP2, PROS1, KLK2, GTSE1, BHMT2, NR2F1, DGKZ, AKAP8L, PPP1R1A, EHBP1, ANXA4, ALB, FGB, CRYBG1, UQCR10, LPP,
AGRN, KRT19, PIP4K2B, ADIRF, CCNG1, SORBS1, SF3B3, POSTN, PBX1, GRB14, CXCL12, SPTBN1, HPD, PRKCB, JPT1, TM7SF3, TPM2, ACSL1, CYP3A5, FABP5, KIF20A, SOX4, DLGAP5, TPX2, FABP4,
CHN2, ID2, IL32, TARBP1, CDCA3, ABCA2, LDB2, MKI67, PBX3, CBX3, NIPSNAP1, JAG2, JADE2, SERPINA3, ACTA2, CCDC85B, EFEMP1, ALDH4A1, B4GAT1, PRDX2, PRR7, REG3A, PIPOX, FBLN1, NUSAP1,
UNG, IFITM2, PRKAR2B, MYL9, CXCL14, TPM1, SORD, APOC3, PLXNB2, PLK1, MMP7, TRIB2, PAH, PAFAH1B3, ACSF2, FBLN5, KLK3, IGFBP4, GAMT, GSTM3, MYH10, RBP4, AGT, CEBPA, PTGER3,
ANXA3, MAN1C1, XPO1, ADH1B, GPX3, EPB41L4B, VAT1, HES1, IFITM3, HSD17B11, LGALS3BP, MYBPC1, ALDH5A1, DPYS, ALDH7A1, CDC25B, ALDOB, ACTN1, SERPING1, CAV2, MARCKSL1, EPB41L1, STUB1, FLOT2, SLC2A4RG,
STX1A, MGAT4B, RNF167, TTC38, ARL6IP1, CCND1, ERBB2, NREP, POLR2I, GPX4, LEPR, NRCAM, CALD1, ACAA1, CCNA2, CNN1, GC, ANP32A, NPY1R, PEBP1, SLC3A1, TMEM14A, PXMP2, CHPT1, XPO7,
AKAP12, CARHSP1, TGFBR3, CFD, FGFR4, CTSH, PPM1H, NCAPD3, ADCY1, SNX10, HMMR, AOC3, LIG1, HSD17B6, NET1, AZGP1, LAMB1, FZD5, HLF, NPY, KHK, LMNB1, KANK2, SUCLG2
